Organism: Rattus norvegicus
Source: Enrichr library DrugMatrix
Set type: genes differentially expressed in rat or human cells and tissues after a compound
Resource: https://ntp.niehs.nih.gov/drugmatrix/

Up-regulated or higher (318):
Fcgrt, Slco1a8, Psmb10, Lsm5, Src, Exosc4, Ndufs2, Mrpl32, Pfdn5, Gpx3, Cdc5l, Rpl35a, Fbxo22, RT1-Da, Psmb3, Aldh3a2, Mat2b, Ankrd13c, Sod2, Cmbl, Mgmt, RT1-DMb, G0s2, Atp6v0b, Nfe2l2,
Mcrip2, Cul3, Mrps5, Klk1b3, Hspe1, Spp2, Aadat, Hmgb1, S100a9, Hao2, Psma5, Scoc, Gnmt, Memo1, Glrx3, Kdelr2, Hypk, Uqcc2, Clec4a3, Bola1, Prpsap2, Pdcd6ip, Txn1, Aif1, Hnrnpk,
Glyatl2, Rps7-ps20, Adhfe1, Arl6ip5, Ap2m1, Vegfa, Wfdc2, Tmed7, Rbm3, Slc25a3, Pts, Uqcrh, Ren, Snn, Psma2, Hspa5, Lmbrd1, Fyttd1, Mrpl9, Rps6, Ybx3, Atp1a3, Smad5, Fh, Ube2b,
Atp1b1, Sar1b, Rnaset2, Cp, Cox7a2l, Mpdu1, Wdr13, Nat8f3, Gstp1, Nptxr, Mdh2, Prss8, Ldhal1, Cdipt, Suclg1, Sert1, Pdcd2, Hdac6, Mtor, Derl1, Tpd52l2, Pcsk7, Psmc2, Vdac3, Slc6a18,
Septin4, Tmem50a, Grn, Rps10, Cd74, Commd6, Tmem134, Tpd52l1, Psma6, Urod, C1qc, Selenoh, Brox, Nnt, Atp5mc1, Brk1, Cox5a, Lyz2, Hmga2, Ndufv2, Atp5mc3, Csrp1, Ctsd, Enpep, Kmt2b,
Gclc, LOC100125365, Gclm, Nudt7, Psme2, Ncbp1, Apoo, Tspan8, C1qa, Nifk, Popdc2, Anxa5, Selenow, Selenof, Nae1, Atp6v1f, Pmpca, Pck1, Gldc, Nit2, LOC690109, Macrod1, Lgals3, Atp5mc2, Ndufb8,
Tmem223, Sephs2, Hspa8, Umod, Ezr, Col4a5, Sub1, Ndfip1, Wdr11, Lrpprc, Iah1, Qki, Ran, B3galnt1, Eif5, Gchfr, Ankrd10, Tmem176a, Glb1, Phb2, Rhcg, Mfn2, Foxa3, Mif, Egf,
Ctsf, Washc3, Timm10, Cltrn, Hsd17b10, Cyp2e1, Cstb, Polr2g, Ibsp, Prdx2, Ldha, Chd1l, Gbe1, Hadh, Nudt4, Clta, Septin2, Rida, Snrnp27, Cdc50a, Inhbe, Ndufa3, Tgoln2, Rab11a, Itm2c,
Fbln5, Ctsl, Acaa2, Tmbim6, Dennd4c, Psme1, Rps20, Acads, Trappc6a, Paics, Tyrobp, Ggh, Trir, Mrps35, Cdh1, Eif2s1, Stau1, LOC100910973, Hadhb, Swi5, Nme2, Cd48, Ccl6, Psmb4, Atp5f1a,
Dapk1, UGT1A6, Ssr2, Calm2, Zfp638, Dusp3, Sptbn1, Atp6v1a, RGD1565157, Rbis, C1qb, Rpl32, Rps15, Hnmt, Dohh, Cxcl12, Echs1, Rpsa, Ca2, Psmb9, Ephx2, Dcn, Faap24, Prodh2, Fbxl5,
Araf, Ltap1, Ppie, Slc25a4, Rps5, Itpa, Tfam, Btf3, Rpl39, Uqcrc2, Tacr1, Dapl1, Kcnt1, C17h6orf62-ps1, Anxa1, Cubn, Vps51, Cpt1a, Use1, Atp5f1c, Atp6v0e2, Fahd2a, Adora3, Acp5, Spp1,
Tbce, Gdi2, Wls, Slc9a3, Mpc1, Usp3, Plpbp, Rpl13a, Mgp, Ndufs6, Tagln2, Ivns1abp, Dnaja2, Psmb7, Psma4, Cct2, Churc1, Sult1c2a, Defb1, Tm9sf2, Ubl3, Eif2s2, Npc2, Ndufa10l1, Fmo3,
Rarres2, Npm1, Gmfg, Txndc12, Pabir1, Rbp1, Mag, Calb1, Hsd11b2, Fmc1, Slc38a2, Pnpt1, Hdip1, Aifm1, Decr1, Yrdc, Rbm10, Tomm20

Down-regulated or lower (282):
Abhd14b, Abhd17c, Acadm, Acox1, Acsm2, Acss2, Acta2, Acy1, Adam15, Adprs, Agrn, Agxt2, Ahcy, Akr1a1, Akr1b1, Akr7a3, Alas2, Alkbh3, Ankib1, Anp32a, Anpep, Apcs, Apoe, Arf4, Arid2,
Armc10, Arpin, Atp5f1d, Atp5pb, Atp5po, Atp6ap2, Atrnl1, Bag1, Banf1, Bcas2, Bckdk, Bkgd, Bmal1, Bri3, Bsg, Btbd1, Btbd2, Btg2, Bzw1, C13h1orf115, Calm3, Calml4, Canx, Capn6, Cbs,
Ccn2, Ccni, Cdhr5, Cela1, Cfl1, Cggbp1, Chd8, Chmp5, Cisd1, Cisd3, Cndp1, Coa5, Comt, Cops4, Cops9, Copz1, Cotl1, Cox19, Crat, Crtap, Cryab, Cryz, Ctbp1, Ctdsp1, Ctsh,
Cxxc5, Cycs, Cyp51, Dcxr, Degs1, Depp1, Dio1, Dpp7, Dram2, Eci3, Eef2, Ehd1, Eif4g2, Eln, Entpd4, Epcam, Eps8, Eps8l2, Esd, Espn, Ethe1, Etnk1, Fahd1, Fbp1, Fbxw11,
Flna, Fmo1, Fos, Fth1, G6pc1, Gadd45a, Galnt11, Gars1, Gatm, Gc, Glmp, Glul, Glyr1, Gng13, Gpha2, Gprc5c, Gsta2, Gsta3, Gstt3, Gucy1b2, Gyg1, H1f0, Haao, Hbs1l, Hcfc1r1,
Hebp1, HIST1H4B, Hoga1, Hprt1, Hsbp1, Htra1, Idh3g, Igfbp5, Igsf11, Immt, Inmt, Isyna1, Kank1, Kcna5, Kgd4, Khk, Kmt5a, Krt7, Lactb2, Laptm4b, Lhpp, LOC302085, Lrp2, Maf, Manba,
Mbd3, Med25, Micos10, Mpp1, Mpst, Mrfap1, Mrpl16, Mrpl30, Mrps16, Msmo1, Msrb1, Mtarc2, Mxd4, Myh9, Ndrg1, Ndufa5, Ndufb10, Ndufb11, Ndufb5, Nisch, Nit1, Nlrp6, Nme1, Nrep, Nupr1,
Osbpl9, Osgin1, Pah, Park7, Parp16, Pccb, Pdgfa, Pdk2, Pdzk1ip1, Pecr, Pgam1, Pgk1, Phpt1, Pkig, Pklr, Plac8, Plbd2, Plpp3, Pmvk, Pnrc1, Pnrc2, Polr2f, Ppp2ca, Prdx1, Prkg2,
Proc, Prph, Psat1, Psph, Pttg1ip, Pyroxd2, Rab17, Rab29, Retsat, Rfk, RGD1564906, Rin2, Rnf10, Rnf19a, Rnf5, Rnf7, Rock2, Rpl10a, Rpl23, Rpl6, Rps11, Rps17, Rps19, Rps3a, Rraga,
Rtl8a, S100a13, S100a4, Samm50, Scamp2, Scnm1, Sdcbp, Sec11c, Selenop, Sephs1, Sgta, Slc16a1, Slc17a5, Slc19a1, Slc22a1, Slc22a18, Slc22a2, Slc29a3, Slc37a4, Slc39a8, Slc3a1, Slc45a3, Slc4a4, Snw1, Snx3,
Snx5, Sod1, Sparc, St3gal6, Stmn1, Stmp1, Taldo1, Tbca, Tcea3, Tff3, Tgm2, Thada, Thnsl2, Tmem14c, Tmem183a, Tmem256, Tmlhe, Tns1, Tomm22, Trak1, Tsc22d1, Tsku, Tubb4b, Txnip, Upb1,
Vdac2, Wbp2, Wsb2, Xylb, Xylt1, Ybx1, Zeb1

Set: Valdecoxib-404 mg/kg in CMC-Rat-Kidney-5d
